Organism: Homo sapiens
Source: Enrichr library LINCS L1000 Chem Pert
Set type: genes differentially expressed after treatment with a drug or compound
Resource: https://clue.io/

Up-regulated or higher (23):
ABCA6, ARID4B, BBS4, CCND1, CDHR1, CLCN7, CTAG2, CYP2E1, DDX19A, DTL, ERLIN1, FBLN2, IGF1R, IGF2R, IGFALS, IPO9, ITFG2, KCNJ12, KRT31, LHCGR, SPICE1, WNT7A, WSB2

Down-regulated or lower (23):
ABCF3, APBB2, ARFRP1, ARHGAP35, BMP2K, CAPN10, COL8A1, CYP3A43, DHRS2, DNAH17, DNAJC4, DPYD, DSCR4, ERBIN, HHEX, IGL, PSIP1, PSMC6, PTGS1, PVR, RNPS1, SIRT5, TRMT5

Set: CPC003 PC3 6H-phenformin hydrochloride-10.0
